# KU-C104487

Organism: Homo sapiens
Source: Enrichr library LINCS L1000 Chem Pert Consensus Sigs
Set type: genes differentially expressed after treatment with a drug or compound
Resource: https://maayanlab.cloud/sigcom-lincs/#/Download

Up-regulated or higher (247):
ARMCX6, PNMA2, PIP5K1B, CP, ERBB2, DAPK1, SLC39A14, SLC1A3, HOXB2, CAPG, TNS3, SPON1, FCER1G, PRDX1, MFAP5, AGR2, BASP1, AKR1A1, APLP1, PCLAF, UAP1, RPS6KA1, PTPRD, CCNB1, PLBD1,
IQGAP2, VPS13B, TMEM106C, PDE4A, ROGDI, SLC26A2, LRBA, HAUS4, CD14, CCN3, APEX1, JCHAIN, VAMP1, CDK2AP2, TMEM135, WDR7, ATP6V0E2, CTSH, SLC23A2, ALOX5AP, ARHGDIB, GPI, SLC7A7, SDR39U1, PDGFD,
DTX4, CDK4, MAGEA6, VEGFA, ENO2, MTMR11, PNMA8A, ISLR, UBE3C, PURA, CTSK, PFKM, LAPTM4B, ALG13, ALDH2, FMOD, C3, RNASE2, AMDHD2, FIS1, CIAO3, SEMA3C, EYA2, REXO2, TNFSF10,
CCNB1IP1, RTL8C, KRT7, ATP10A, PPA1, TNFSF4, ZNF423, CEACAM5, ACKR3, MAGEA3, OXA1L, KIF1B, SMCO4, AMIGO2, ARAP1, ZNF415, CD53, CAPN3, VWA8, PRKCA, CDK14, MXRA7, SELENOP, ADRB2, EGFL6,
GSDMB, CEACAM6, ANOS1, TCF12, VOPP1, COL5A1, COPS7A, FBN2, RASSF4, C1QTNF3, CD9, LSR, SUCLG2, ARF3, C1RL, OPTN, ITGB4, TCAF1, SPATA20, AUTS2, LAMC2, SPINT2, CCDC86, ENPP4, WFDC2,
SLC12A8, CAPNS1, IFITM1, PLS1, CDH17, CXCL10, DSP, ADO, CREBL2, LOX, COG2, MYH10, FCGRT, PXDN, DDX47, KRT17, CENPE, POP5, IFNG, PGGHG, KMT5B, TCN1, COL11A1, ID1, PLEKHA5,
EPYC, IFITM2, CX3CR1, SOX9, SFRP4, IRS2, CYBB, ITGAM, ELP1, XAF1, KIF20A, ANXA5, IL1RN, CANT1, FSTL1, AKR7A2, ITGBL1, TLK2, CAPN2, HPGD, TNFAIP2, TIMM9, PBX1, IRF8, MMP11,
MT1X, MXRA5, RIN2, KLF5, PLEKHB1, GLT8D1, SLPI, PGAM1, FCGBP, TNFSF13, VSIG4, SMAD7, MARCKS, GCNT1, ANKRD10, CLNS1A, PTPRA, LMO4, COL5A2, ASPN, ACP6, TFEB, FGF9, ZBTB38, ARMCX3,
MAGED1, GZMB, POLR2L, ANXA3, GSTA4, LGR5, ADAMTS5, GBP1, BDH2, MYRF, RBM34, SERPINB9, HNMT, TMEM258, CREB3L1, NRIP1, GSAP, IFITM3, MEIS1, BAD, EIF2S3, DYRK4, SULF1, SMC1A, PKM,
ZBED2, MAN1C1, MAPK6, GMPR2, GSTP1, FUT8, PDE4DIP, ETHE1, DMXL2, LTA4H, MYO5C, AP5M1, VCAN, GJA1, PCNA, KCTD14, FAP, MED24, NAP1L3, JADE2, TSPAN1, SCNN1A

Down-regulated or lower (240):
ACAA1, ACP5, ACTG2, ACVR1, ADGRF5, ADGRG2, ADGRL2, ADM, ADRM1, AKR1B10, ALB, ALDH1A3, ALDOB, AMBP, ANPEP, ANXA1, APCS, APOA2, APOB, APOC3, APOH, AQP3, AREG, ARHGAP29, ARL4A,
ASCC2, ATF3, ATP2B1, ATP6V0B, AZGP1, B4GALT6, BAHCC1, BOP1, C7, CA4, CALCRL, CAV2, CCN1, CDH5, CDKN1A, CITED1, CITED2, CLU, CNBP, CNR1, COL15A1, CPB2, CPE, CR2, CRABP1,
CRCT1, CRP, CSRP2, CST6, CTSA, CXCL14, CYP2E1, DEFB1, DEGS1, DHRS2, DKK1, DLC1, DLK1, DNASE1L3, DUSP5, EEF1A2, EGR1, EGR3, EIF1AY, EIF3B, EIF5A, ELOVL2, EMP2, ENOPH1, ESRP2,
FGF13, FILIP1L, FKBP5, FOSB, FRMD4A, FRZB, G0S2, GAD1, GATAD2A, GATM, GDE1, GDF15, GMPS, GNAI1, GNG11, GPC3, GPM6B, GPNMB, GREB1, HABP2, HBB, HMGCS1, HMOX1, HOMER2, HOXD1,
HP, HSD17B6, HSPA1A, HSPB8, HTATIP2, IER3, IER5, IGF2BP3, IL1R2, IVL, JAK1, JPT1, KATNA1, KCMF1, KCNAB1, KCNJ16, KDM5D, KLF6, KLK6, KLK7, KRT23, LTBP1, LYN, MAN1A1, MAOB,
MAP2, MAP7, MCAM, MCL1, MCM7, METAP1, MFSD12, MGAM, MGLL, MPO, MSMO1, MXD1, MYH11, MYO1B, NAV3, NEFH, NOLC1, NPTX2, NPY1R, NR2F2, NTRK2, NUDC, OLFM1, ORM1, P2RX5,
P3H2, PAGE4, PAPSS2, PARM1, PCBP1, PCDH9, PCOLCE2, PCSK6, PDZK1IP1, PEG10, PEG3, PELI1, PIR, PLA1A, PLIN2, PLXNB2, PNMA1, PPP1R3C, PSMD11, PSMD2, QSOX1, RAB21, RASA4, RCN1, RELN,
REXO5, RMND5A, RND3, RNF103, ROBO1, RPS4Y1, RPS6KA2, S100A7, SC5D, SCG2, SCUBE2, SERPINA3, SERPINA5, SERPINA6, SERPIND1, SERPINE1, SFN, SKAP2, SLC16A6, SLC30A1, SLC3A1, SLC7A8, SLURP1, SMS, SPINK5,
SPRR2B, SPRR3, SPRY4, SRPX, STAR, STC1, STK10, SUSD4, TACSTD2, TBC1D9, TBPL1, TCF21, TENT5A, TEX30, TF, TFAP2A, TFAP2C, TFPI, TFR2, TGFA, TIPARP, TM4SF1, TMEM158, TMX4, TNC,
TSPAN5, TSPAN7, TUBB2A, TUBB2B, TXNDC9, TYRP1, UGDH, UPP1, USP13, VPS28, VWF, WIPI2, WWTR1, ZBTB18, ZNF217
